Organism: Homo sapiens
Source: Enrichr library Drug Perturbations from GEO 2014
Set type: genes differentially expressed after treatment with a drug or compound
Resource: http://www.ncbi.nlm.nih.gov/geo/

Up-regulated or higher (1191):
217586_X_AT, 219054_AT, 227278_AT, 228478_AT, 238902_AT, 241400_AT, 242476_AT, AA045174, AA133285, AA526907, AA526970, AA703280, ABCC1, ABHD17A, ABI1, ABL1, ACAP2, ACBD5, ACKR3, ACLY, ACTB, ACTC1, ACTN1, ACTN4, ACTR10,
ACTR3, ACVR1, ADAM10, ADAM12, ADCY7, ADCY9, ADRA2A, AEBP1, AFF3, AGPAT1, AGRN, AHR, AI086336, AI091432, AI435399, AI457965, AI494291, AI633559, AI683805, AI754928, AI816849, AI827550, AIDA, AJUBA, AK021804,
AK021807, AK3, AKAP11, AKR1C3, AL117454, ALDH1A3, ALDH3A2, ALDOA, ALKBH5, ALPK2, AMFR, AMIGO2, AMOTL2, ANGPTL2, ANKRD10, ANTXR1, ANTXR2, ANXA5, ANXA7, AP3S1, APCDD1L, APLP2, APP, ARF1, ARF4,
ARGLU1, ARHGAP1, ARHGAP21, ARHGAP35, ARHGDIA, ARHGEF12, ARHGEF2, ARID4B, ARID5B, ARLN, ARMC9, ARMCX3, ARPC1B, ARPC2, ARRDC3, ARSB, ASPH, ATG12, ATOH8, ATP13A3, ATP1B1, ATP2A2, ATP2B4, ATP6AP1, ATP6AP2,
ATP6V0C, ATP6V0D1, ATP6V0E1, ATP8B1, ATP8B2, ATRAID, ATRX, ATXN1, AU145293, AUTS2, AW024350, AW450381, AW954199, AW972765, AXL, B2M, BAALC, BACH1, BAG2, BAMBI, BC042832, BCL10, BDKRB1, BDKRB2, BDNF,
BE645154, BECN1, BF001514, BF435734, BF725121, BG112263, BG288330, BGN, BHLHE40, BICC1, BIRC2, BLOC1S6, BLTP1, BMPR2, BNIP3L, BPNT2, BROX, BSG, C14orf132, C18orf32, C1S, C3orf80, C5orf15, C5orf24, C6orf62,
C6orf89, CADM1, CALD1, CALHM2, CALM2, CALM3, CALR, CALU, CANX, CAP1, CAPNS1, CAPZA2, CAPZB, CARS1, CAVIN1, CBFB, CBLB, CBX4, CCDC71L, CCDC80, CCDC92, CCN1, CCN2, CCND1, CCNG2,
CCNI, CCPG1, CD151, CD248, CD44, CD47, CD59, CD63, CD81, CD99, CDC42BPB, CDC50A, CDH11, CDH2, CDIPT, CDK13, CDK14, CDK19, CDK2AP1, CDKN1A, CELF1, CEP170, CEP85L, CERCAM, CERS2,
CFB, CFD, CFL1, CGGBP1, CH25H, CHIC2, CHMP2B, CHMP3, CHMP5, CHURC1, CKAP4, CLDN11, CLEC2B, CLEC3B, CLIP1, CLMP, CLPTM1, CLPTM1L, CLSTN1, CLTA, CLU, CMBL, CNN3, CNTN3, COL13A1,
COL15A1, COL1A1, COL1A2, COL3A1, COL4A2, COL5A1, COL5A2, COL6A1, COL6A2, COL6A3, COL8A2, COLEC12, COMT, COPA, COPRS, CPE, CPXM2, CRABP2, CRBN, CREB1, CREB3L1, CREBRF, CRISPLD2, CRLF1, CRYAB,
CRYBB2P1, CSNK1A1, CSNK1G3, CSRP2, CST3, CTBP1, CTBP2, CTNNB1, CTNND1, CTSA, CTSB, CTSD, CTSK, CTTN, CUL4B, CXCL12, CXCL6, CXCL8, CXXC5, CYB5R3, CYCS, CYP1B1, DAB2, DACT1, DAZAP2,
DBN1, DCAF6, DCBLD2, DCTN4, DDOST, DDR1, DDR2, DDX17, DDX3X, DDX5, DENND5A, DENND5B, DGCR2, DGCR6L, DICER1, DKK3, DLX2, DNAJB14, DNAJC3, DOCK7, DPYSL2, DPYSL3, DRAM1, DSEL, DST,
DSTN, DVL3, DYNLT3, ECM1, EDN1, EEA1, EFEMP2, EFR3A, EGLN1, EHD2, EID1, EIF1, EIF1AX, EIF3A, EIF4A2, EIF4G2, ELN, EMC10, EMC7, EMILIN1, EMP2, EMX2, ENG, ENO2, ENPP2,
EP300, EPAS1, EPB41L3, EPHX1, ERGIC3, ERP29, ETS1, EVA1A, EXOC5, EXT1, EXT2, F3, FADS1, FAM114A1, FAM120A, FAM13B, FAM20C, FARP1, FAS, FAT1, FAT4, FBLIM1, FBLN2, FBN1, FBXO32,
FBXW2, FERMT2, FEZ2, FGD5-AS1, FGF2, FGF7P3, FGL2, FHL2, FKBP9, FLNA, FLNC, FLRT2, FMN2, FN1, FNDC1, FNDC3B, FOXD1, FOXP1, FRMD6, FST, FSTL1, FTH1, FTL, FXYD5, FZD7,
FZD8, GABARAP, GABARAPL2, GABARAPL3, GALNT10, GALNT15, GALNT2, GANAB, GAP43, GARRE1, GARS1, GATA6, GBP3, GDI1, GFPT1, GINM1, GJA1, GLG1, GLIPR2, GLS, GLT8D2, GNA11, GNA13, GNAI2, GNAQ,
GNAS, GNB1, GNB2, GNG11, GNG12, GNG2, GNG5, GNPTAB, GNS, GOLGA2, GOLGA7, GOLGA8A, GOLIM4, GOLPH3, GOPC, GPAA1, GPNMB, GPX3, GPX8, GREM1, GREM2, GRIA3, GRN, GSE1, GSK3B,
GSN, GTF2A1, GTF2H3, H2AZ2, H3-3B, H3P6, HAPLN1, HAPSTR1, HAS2, HCFC2, HEG1, HERPUD1, HGS, HIF1A, HK2, HLA-A, HLA-B, HLA-C, HMCN1, HMGB1, HMGN1, HMOX1, HNRNPA0, HNRNPA3, HNRNPC,
HNRNPDL, HNRNPH1, HNRNPR, HNRNPU, HOXB3, HOXB6, HOXB7, HOXC6, HP1BP3, HS3ST3A1, HSP90AA1, HSP90B1, HSPA13, HSPA1A, HSPA1B, HSPA5, HSPA8, HSPA9, HSPB7, HSPB8, HSPG2, HTATIP2, HTRA1, HUWE1, HYOU1,
IARS1, ID1, ID2B, ID3, ID4, IDS, IER2, IER3, IFITM1, IFRD1, IFT80, IGF1, IGF1R, IGFBP3, IGFBP4, IGFBP5, IGFBP6, IL1RAP, ILK, INHBA, INHBB, INSIG1, IPO5, IQCJ-SCHIP1, IRF2BP2,
IRF2BPL, ISCU, ISLR, ITFG1, ITGA11, ITGA2, ITGA4, ITGA6, ITGB1, ITGB5, ITGB8, ITM2B, JKAMP, JMY, JUN, JUND, KANK2, KAT6B, KCMF1, KCNK2, KCNMA1, KDELR1, KDELR2, KIDINS220, KIF13A,
KIRREL1, KITLG, KLC1, KLF10, KLF3, KLF4, KLF6, KLHL2, KLHL5, KLHL9, KRCC1, KRIT1, KTN1, LAMA4, LAMP1, LAMP2, LARP6, LATS2, LBH, LDLR, LEPROT, LGALS3, LGMN, LGR4, LIMA1,
LIMCH1, LIMS1, LMNA, LOC100093631, LOC100288142, LOC100507165, LOC100507248, LOC399491, LOC441461, LOC728026, LOC728613, LONP2, LOX, LOXL1, LOXL2, LPP, LPXN, LRP1, LRP10, LRP11, LRP12, LRP6, LRRC15, LRRFIP2, LSM14A,
LTBP2, LTBP3, LUM, LUZP6, LY6E, LY96, MAB21L1, MAGT1, MALAT1, MAML2, MAP1A, MAP1LC3B, MAP2K2, MAP2K3, MAP3K2, MAP3K4, MAP3K7CL, MAP4K4, MAP4K5, MAPK6, MARCHF6, MARCKS, MARCKSL1, MASP1, MATR3,
MB21D2, MCRIP1, MDFIC, MDM2, MEGF6, MEIS2, METRNL, MFAP2, MFAP3L, MFAP5, MFSD1, MGAT4B, MGC2752, MICAL2, MIF, MINK1, MIR100HG, MIR1244-2, MIR21, MKLN1, MLEC, MMADHC, MMP1, MMP16, MMP2,
MMP3, MN1, MORF4L1, MRC2, MRPS6, MSANTD3, MSL1, MSMO1, MSX1, MT-ATP6, MT-CO1, MT-ND2, MT1M, MTCH1, MTCL1, MTDH, MTHFD2, MXI1, MXRA5, MXRA7, MXRA8, MYADM, MYBL1, MYDGF, MYL6B,
MYL9, MYLK, MYO1B, MYO1C, MYOF, N4BP2L2, N90870, NBL1, NBPF10, NCKAP1, NCOA2, NCOA4, NDFIP1, NDRG1, NDUFA5, NDUFC1, NEAT1, NECTIN3, NEK7, NFASC, NFAT5, NFE2L1, NFE2L2, NFIC, NFIX,
NFKBIZ, NIBAN1, NOG, NONO, NORAD, NPC2, NPHP3, NPIPA1, NPR3, NPTN, NPTX2, NQO1, NR1D1, NR1D2, NR2C2, NR3C1, NREP, NRP1, NSMAF, NT5C3A, NT5E, NTAN1, NTM, NUCB1, NUCB2,
NUCKS1, OAZ1, OGT, OLFML3, OPTN, OS9, OSBPL8, OXR1, P4HA1, P4HA2, P4HA3, P4HB, PAFAH1B1, PAIP1, PAM, PAMR1, PAPPA, PARVA, PAWR, PBX1, PCDH18, PCDHGA1, PCOLCE, PCYOX1, PDGFC,
PDGFRA, PDGFRB, PDIA3, PDIA4, PDIA6, PDLIM5, PDLIM7, PDZRN3, PEA15, PEAK1, PEBP1, PFKFB3, PFN1, PGK1, PGRMC1, PHACTR2, PHAX, PHIP, PHLDA1, PHLDA2, PICALM, PIGK, PITX2, PKD1P1, PKD2,
PKM, PLAGL1, PLAUR, PLEC, PLEKHA2, PLEKHA5, PLIN3, PLK2, PLOD1, PLOD2, PLOD3, PLPP1, PLPP3, PLSCR3, PLXNB2, PLXND1, PMEPA1, PNN, PODXL, POLK, POLR2B, POLR2J2, POPDC1, POPDC3, POSTN,
PPDPF, PPFIBP1, PPIB, PPIC, PPP1R12A, PPP1R3C, PPP2CA, PPP2R5C, PPP2R5E, PPP3CA, PRAF2, PRAG1, PRDX4, PRDX5, PREPL, PRKAR1A, PRKCA, PRKCSH, PRNP, PRPS1, PRRX1, PRRX2, PSAP, PSAT1, PSD3,
PSG5, PSG9, PSMD10, PSPH, PTAR1, PTGES3, PTGIS, PTGR3, PTK7, PTMA, PTN, PTP4A1, PTP4A2, PTPN14, PTPN21, PTPRF, PTPRK, PTPRN, PTPRO, PTTG1IP, PXDC1, QKI, QNG1, QSOX1, RAB10,
RAB11FIP2, RAB12, RAB18, RAB1A, RAB1B, RAB21, RAB23, RAB2A, RAB31, RAB34, RAB3B, RAB3GAP1, RAB5A, RAB6A, RAB6C, RAB7A, RABAC1, RAC1, RAI1, RALA, RALBP1, RANBP9, RASA1, RASA4, RB1CC1,
RBFOX2, RBM24, RBM39, RBMS1, RBPJ, RBPMS, RC3H2, RCAN1, RCAN2, RCN2, RCN3, RCOR3, RDH10, RECK, RETREG3, RFLNB, RGL1, RGMB, RGS2, RHEB, RHOB, RHOBTB3, RIC8A, RICTOR, RNASEK,
RND3, RNF11, RNF13, RNF145, RNF149, RNF187, RNH1, RP9P, RPLP2, RPN2, RPS13, RPS27, RPS27L, RRAS, RRBP1, RSF1, RSU1, RTL8C, RTN3, RTN4, RUNX1T1, RUNX2, S100A11, S100A4, SACS,
SAMD4A, SARS1, SASH1, SBDSP1, SCAMP1, SCG5, SDC1, SDC2, SDC3, SDCBP, SDF4, SEC23A, SEC31A, SEC61A1, SEL1L, SELENOM, SELENOW, SEMA3C, SEMA5A, SEPTIN10, SEPTIN11, SERF2, SERINC1, SERINC3, SERPINB7,
SERPINE1, SERPINE2, SERPINH1, SERTAD1, SERTAD2, SESN2, SFRP1, SFRP2, SGCD, SGCG, SGK1, SGTB, SH3BGRL, SH3BGRL3, SH3BP4, SH3BP5, SH3KBP1, SH3PXD2B, SHC1, SHISA5, SIKE1, SIPA1L1, SIRPA, SKA2, SKI,
SKIL, SKP1, SLC16A3, SLC1A5, SLC25A36, SLC30A1, SLC35E2B, SLC35G2, SLC38A1, SLC39A6, SLC3A2, SLC44A1, SLC5A3, SLC6A6, SLC71A1, SLC7A1, SLC7A11, SLC7A5, SLC7A8, SLC8A1, SLFN5, SLIT2, SLIT3, SMAD1, SMAD6,
SMAD7, SMAD9, SMARCA2, SMPD1, SMURF2, SNAI2, SNX3, SNX9, SOCS2, SOCS5, SOCS6, SOD2, SOX4, SOX9, SP3, SPARC, SPCS2P4, SPIN1, SPOCK1, SPON2, SPOP, SQSTM1, SRGAP2C, SRP14, SRP9,
SRPRA, SRPX, SRSF5, SSBP3, SSR1, SSR3, SSX2IP, ST13, ST3GAL1, STAG2, STAM, STAMBPL1, STAT1, STC1, STC2, STK38, STK4, STRN3, STT3A, STXBP1, SULF1, SUMO2, SUMO3, SURF4, SYNC,
SYNE1, SYNJ2, SYNPO, SYTL2, TAF7, TAGLN, TAGLN2, TANC1, TAOK1, TAX1BP1, TBC1D20, TBCB, TBL1X, TBX3, TBX5, TCEA1, TCF12, TCF4, TCF7L2, TEAD1, TENM2, TENT5A, TERF2IP, TES, TFPI2,
TGFB1, TGFB1I1, TGFBI, TGFBR1, TGOLN2, THAP5, THBS1, THBS2, THRB, THY1, TIMP1, TIMP2, TIPRL, TLE4, TLK1, TM9SF2, TM9SF3, TMBIM6, TMED10, TMED2, TMED7, TMED9, TMEFF1, TMEM131, TMEM14B,
TMEM14C, TMEM158, TMEM200A, TMEM230, TMEM237, TMEM258, TMEM47, TMEM50A, TMEM59, TMSB4XP8, TMX3, TNC, TNFAIP6, TNFRSF12A, TNFRSF19, TNKS2, TNS1, TOB1, TOR1AIP1, TOX2, TPBG, TPI1, TPM1, TPM2, TPP1,
TPT1, TRA2A, TRAPPC1, TRIM2, TRIM25, TRIM8, TRPS1, TSC22D2, TSHZ1, TSPAN13, TSPAN4, TSPYL4, TTC28, TTC3, TUBA1A, TUBE1, TUSC3, TWIST2, TWSG1, TXNDC12, U2AF2, UAP1, UBC, UBE2A, UBE2B,
UBE2E1, UBE2E3, UBE2R2, UBE3A, UBL3, UBLCP1, UBQLN2, UGGT2, UNC50, UNC5B, UPF3A, VASN, VAT1, VAT1L, VCAN, VDR, VEGFA, VEGFC, VIM, VKORC1, VLDLR, VOPP1, VPS51, WAC, WASF3,
WDR1, WDR26, WDR82, WNT5A, WSB1, WSB2, WWTR1, XIAP, XIST, XPOT, XYLT1, YAP1, YIPF5, YME1L1, YPEL3, YPEL5, YTHDC1, YTHDF3, YWHAB, YWHAE, YWHAG, YWHAQ, YWHAZ, YY1, ZBTB1,
ZBTB18, ZBTB4, ZCCHC24, ZDHHC17, ZFAND6, ZFP36L1, ZFR, ZFYVE21, ZMAT3, ZMIZ1, ZMYND11, ZNF217, ZNF281, ZNF503, ZNF521, ZYX

Gene list: hydrocortisone homo sapiens gpl570 normal scar gds3071 chdir
Study: GDS3071
